Organism: Homo sapiens
Source: Harmonizome dataset LINCS L1000 CMAP CRISPR Knockout Consensus Signatures
Set type: gene perturbation
Association: gene-gene associations by differential expression of gene A following perturbation of gene B
Measurement: gene expression by L1000 assay

Increased expression (250):
TCN1, S100P, CXCL8, IFI44L, IFI6, MLPH, AMIGO2, IFI27, NPIPB3, APOD, KRT7, CXCL5, KYNU, NOTCH2NLA, MX1, PCDH9, ATP8B1, LAMC2, CDKN1A, TNFAIP2, STX1A, DNAJB2, HSPA1A, ZNF160, VEGFA,
AHNAK2, IRS2, CXCL13, NEBL, CEBPB, PLAAT3, SEMA3C, DST, MT1X, GPR137B, GABARAPL1, IER5, TNFRSF10B, UBR4, TGM2, ITGA3, DKK1, GOLGA8H, FBXW12, GPRC5A, PLXNA1, GOLGA8A, MKNK2, ISG15, IFRD1,
ASS1, GABRP, WSB1, CXCL1, TUBB2A, RRAGD, HAUS2, ALOX5AP, GPM6B, LAMA3, RARRES1, OAS1, G0S2, BCL2A1, FN1, SAT1, SLC18A1, RND3, ACSL1, FOSB, XAF1, MMP7, NPIPA1, SPATA20, DIP2A,
SYNM, ABCA8, ABCC3, RUFY2, COG7, PILRB, ZNF721, DMTF1, XIC, PKD1P1, FGF1, CEACAM6, FCGR3B, ATF3, ABCA1, HMBOX1, AIM2, ARAP2, ZNF611, DKFZP586I1420, SLC5A6, SIK1, CFD, CCL4, WARS1,
NAV2, GSDME, H2BC5, SKAP2, RCAN1, SQSTM1, TUG1, TRIM29, MFAP3L, IRF7, EGR1, SLC7A11, MAF, HSPB8, CDK5RAP3, TPBG, CST1, AKR1C2, CXCL2, RBM26, CYP1B1, AGR2, S100A9, MICAL1, DDX42,
ZDHHC6, BTG1, HTATIP2, RASSF2, SLC12A2, CDC42SE1, MAFB, GLA, TAOK1, LGALS3BP, TCF7, RIN2, MICAL2, GALC, PLPP2, TMEM63A, ZKSCAN1, CAPN3, JMJD6, RSRP1, NPAS2, OAS3, ABHD4, LYST, VAMP1,
SCPEP1, TGFBI, SOX10, MCM2, BCL3, TPP1, ANXA1, SCGB2A2, ITGAV, MT1M, NEAT1, PHF20L1, HMOX1, MVP, LPP, TSPO, HSPH1, SNX11, TMC5, PARP6, CAPRIN2, MX2, ALOX5, TMEM164, KCNN4,
VCL, RAPGEF2, AKAP12, HBEGF, LIF, SDC3, RABEP2, POLR1B, PER2, ITGB4, S100A8, ATF4, GOLGB1, PYGB, SHFL, GDF15, CCNL2, ZBTB20, SLC7A7, GUSBP3, GPX2, TUFT1, SRPX, TAP1, PIP,
RHOF, SLC26A2, CX3CR1, INSR, CAST, DUSP5, GCNT3, TGFBR3, FOXO1, KLHL24, SCAF4, IRF9, SLPI, AQP1, ACADVL, SPOCK1, GRB10, LCN2, ABCC10, HERC6, ITGAM, PHIP, S100A11, PRR11, CYP24A1,
PHLDA2, KDM5A, INPP4B, SPAG9, H2AC6, ENTPD4, S100A12, EGR3, RELB, THBD, STX16, KIF3B, CLC, BSDC1, LY75, AREG, IFIT3, SLC2A6, TNC, SIRPA, SLC7A1, ELOVL1, JMJD1C, RNF167, NFAT5

Decreased expression (249):
SSBP2, FGFR3, EMX2, TMT1A, RPA3, NMU, ACAT2, DCK, CD9, RPS4Y1, HMGB2, POLE2, MAT2B, IMPA2, IGFBP2, DLK1, MECOM, GGH, OIP5, NUSAP1, GSTA1, NDUFB6, CYB5A, PITX1, PCP4,
APOA1, ESR1, NHERF1, GNAS, MAD2L1, PBK, RCN2, ARID4A, COMMD10, KRT13, TMEM38B, SPTSSA, MAP7, SELENOP, RMI1, FABP1, SYNGR3, MOCS2, VRK1, PRDX2, PRPF4, CIAO3, TSPAN6, COMP, COXFA4L2,
RPS5, DACH1, CCNA2, DCXR, RSL24D1, CDK1, PSMD10, ECI2, NEK2, SPON1, LOX, RBX1, SKIC8, FST, TWSG1, FABP6, TOP2A, CHEK2, GEMIN2, ALDH7A1, TACC3, HPF1, CHKB, NRGN, ANP32A,
HSBP1, RAD23B, GINS1, ALDOA, SPC25, ARPC5, H1-10, GINS2, SLC6A8, RBM3, UGT2B17, AMDHD2, MRPL42, HADHA, RARRES2, FAM216A, PLEKHF2, WFDC2, UGT2A3, IFITM3, ATF1, SLC3A1, FBXO5, GARS1, UBE2N,
SMC2, SAP30, HHEX, CD99, NSL1, USP1, DLGAP5, NUP37, PEG3, CAPZA2, DUSP11, PSMA6, CLCA1, VBP1, EAPP, RAD51AP1, CDCA3, LRRC17, COPS4, PCLAF, SIVA1, RRS1, DEK, RNASEH2A, COMMD8,
GLRX5, NUDT21, PAICS, PPP1R3C, ITGB3BP, YEATS4, SELENOT, TMPO, PEX3, MED28, LMNB1, SEC23A, ID3, STMN1, FAM162A, TMEM158, CDCA4, SPRR1B, WASF1, AURKB, SIAH2, MLF1, FCER1A, RLIG1, THYN1,
CNOT8, TMEM14B, NUDT1, GCG, AKAP7, ANPEP, NT5DC2, RAD51, GTF2A2, APOB, LSM2, ADK, LBR, EIF1AY, HBB, ASF1A, CA9, GSTO1, CDT1, RFC3, CHEK1, ATP5F1C, SUB1, ASH2L, DUT,
PRIM1, F2RL1, EIF4A3, NREP, SPRR1A, DNAAF2, EPAS1, GPN3, TMA16, GNAO1, KLHL23, SNRPB, PAFAH1B3, TMEM70, NUDT6, LSM3, FRG1, IFITM2, GNG10, PRDX3, GAMT, GPC3, KIF11, SERPINF2, NDC80,
SI, SDC2, ZFPM2, NETO2, CDC6, ELP4, IGF2BP3, APOC3, ADH5, CCNB2, TPRKB, DSCC1, STOML2, HOXB6, SERPINA6, ELOVL6, MED21, SRP72, PARPBP, TK1, MSH2, POLR3K, CA12, GRIA2, ESM1,
TCF4, GCHFR, MPZL2, PKP2, DCPH1, BIRC5, ASF1B, CCNE2, RPRD1A, TYMS, SHMT1, FOXG1, RANBP1, PSMB1, LSM6, LGALS2, ANO3, ARL3, LOXL1, SLC27A5, HDAC2, TRIP13, CPE, TEX30

Gene list: SMG1
SMG1 phosphatidylinositol 3-kinase-related kinase. This gene encodes a protein involved in nonsense-mediated mRNA decay (NMD) as part of the mRNA surveillance complex. The protein has kinase activity and is thought to function in NMD by phosphorylating the regulator of nonsense transcripts 1 protein. Alternatively spliced transcript variants have been described, but their full-length nature has yet to be determined. [provided by RefSeq, Mar 2013] (NCBI Entrez Gene Database, 23049)
Link: https://ncbi.nlm.nih.gov/gene/23049
